Compound: dequalinium chloride
Species: Homo sapiens
Database: DSigDB
Evidence: expression signature from Connectivity Map microarrays

Down in HL60 cells (63):
- ADM (adrenomedullin)
- ATF3 (activating transcription factor 3)
- BHLHE40 (basic helix-loop-helix family member e40)
- BNIP3 (BCL2 interacting protein 3)
- BNIP3L (BCL2 interacting protein 3 like)
- CCL3 (C-C motif chemokine ligand 3)
- CCL3L1 (C-C motif chemokine ligand 3 like 1)
- CCL3L3 (C-C motif chemokine ligand 3 like 3)
- CCNE2 (cyclin E2)
- CD300A (CD300a molecule)
- CD69 (CD69 molecule)
- CDKN1A (cyclin dependent kinase inhibitor 1A)
- DDIT4 (DNA damage inducible transcript 4)
- DHCR7 (7-dehydrocholesterol reductase)
- DUSP5 (dual specificity phosphatase 5)
- EGR1 (early growth response 1)
- EGR2 (early growth response 2)
- ENO2 (enolase 2)
- FBXO16 (F-box protein 16)
- FCGR2B (Fc gamma receptor IIb)
- HCAR3 (hydroxycarboxylic acid receptor 3)
- HILPDA (hypoxia inducible lipid droplet associated)
- HK2 (hexokinase 2)
- HMGCS1 (3-hydroxy-3-methylglutaryl-CoA synthase 1)
- INSIG1 (insulin induced gene 1)
- JUN (Jun proto-oncogene, AP-1 transcription factor subunit)
- KDM3A (lysine demethylase 3A)
- KLF10 (KLF transcription factor 10)
- KLF2 (KLF transcription factor 2)
- LDLR (low density lipoprotein receptor)
- MAFF (MAF bZIP transcription factor F)
- NCF1C (neutrophil cytosolic factor 1C (pseudogene))
- NDRG1 (N-myc downstream regulated 1)
- NEDD9 (neural precursor cell expressed, developmentally down-regulated 9)
- P4HA1 (prolyl 4-hydroxylase subunit alpha 1)
- PFKFB3 (6-phosphofructo-2-kinase/fructose-2,6-biphosphatase 3)
- PLIN2 (perilipin 2)
- PLOD2 (procollagen-lysine,2-oxoglutarate 5-dioxygenase 2)
- PPARD (peroxisome proliferator activated receptor delta)
- PTGER4 (prostaglandin E receptor 4)
- PTGS2 (prostaglandin-endoperoxide synthase 2)
- RGS1 (regulator of G protein signaling 1)
- RGS13 (regulator of G protein signaling 13)
- RGS16 (regulator of G protein signaling 16)
- RGS2 (regulator of G protein signaling 2)
- SC5D (sterol-C5-desaturase)
- SLC2A14 (solute carrier family 2 member 14)
- SLC2A3 (solute carrier family 2 member 3)
- SLC2A5 (solute carrier family 2 member 5)
- SLC6A8 (solute carrier family 6 member 8)
- SPP1 (secreted phosphoprotein 1)
- SQLE (squalene epoxidase)
- STC2 (stanniocalcin 2)
- TBC1D30 (TBC1 domain family member 30)
- TCF7L2 (transcription factor 7 like 2)
- TMEM45A (transmembrane protein 45A)
- TNS1 (tensin 1)
- TPBG (trophoblast glycoprotein)
- TSC22D3 (TSC22 domain family member 3)
- TXNIP (thioredoxin interacting protein)
- VGLL4 (vestigial like family member 4)
- ZNF292 (zinc finger protein 292)
- ZNF395 (zinc finger protein 395)

Up in HL60 cells (6):
HSPA1A, HSPA1B, EIF5, HSPH1, PDE4B, BUB1

Down in MCF7 cells (1):
PTPRO

Up in MCF7 cells (30):
- AMOTL2 (angiomotin like 2)
- AREG (amphiregulin)
- ASNS (asparagine synthetase (glutamine-hydrolyzing))
- ATF3 (activating transcription factor 3)
- BHLHE40 (basic helix-loop-helix family member e40)
- CCNG2 (cyclin G2)
- CD55 (CD55 molecule (Cromer blood group))
- CEBPB (CCAAT enhancer binding protein beta)
- CEBPG (CCAAT enhancer binding protein gamma)
- CHAC1 (ChaC glutathione specific gamma-glutamylcyclotransferase 1)
- DDIT3 (DNA damage inducible transcript 3)
- DDIT4 (DNA damage inducible transcript 4)
- DUSP4 (dual specificity phosphatase 4)
- GDF15 (growth differentiation factor 15)
- GTPBP2 (GTP binding protein 2)
- ID1 (inhibitor of DNA binding 1)
- INHBE (inhibin subunit beta E)
- JUN (Jun proto-oncogene, AP-1 transcription factor subunit)
- KLF6 (KLF transcription factor 6)
- LMO4 (LIM domain only 4)
- MAFF (MAF bZIP transcription factor F)
- NFIL3 (nuclear factor, interleukin 3 regulated)
- NUPR1 (nuclear protein 1, transcriptional regulator)
- PCK2 (phosphoenolpyruvate carboxykinase 2, mitochondrial)
- PMAIP1 (phorbol-12-myristate-13-acetate-induced protein 1)
- PSPH (phosphoserine phosphatase)
- SLC7A11 (solute carrier family 7 member 11)
- TRIB3 (tribbles pseudokinase 3)
- TSC22D3 (TSC22 domain family member 3)
- VEGFA (vascular endothelial growth factor A)

Down in PC3 cells (2):
- NF2 (NF2, moesin-ezrin-radixin like (MERLIN) tumor suppressor)
- ANP32A (acidic nuclear phosphoprotein 32 family member A)

Up in PC3 cells (7):
- TRIB3 (tribbles pseudokinase 3)
- CHAC1 (ChaC glutathione specific gamma-glutamylcyclotransferase 1)
- DDIT4 (DNA damage inducible transcript 4)
- ATF3 (activating transcription factor 3)
- DDIT3 (DNA damage inducible transcript 3)
- PMAIP1 (phorbol-12-myristate-13-acetate-induced protein 1)
- STC2 (stanniocalcin 2)
